# GSE136134 Ctrl-vs-Insulin 72Hrs Hs hiPSCs

Organism: Homo sapiens
Source: Enrichr library Diabetes Perturbations GEO 2022
Set type: genes differentially expressed in disease samples or models against controls
Resource: https://appyters.maayanlab.cloud/#/Gene_Expression_T2D_Signatures

Up-regulated or higher (207):
BST2, SLC6A1, SMCO3, ADIRF, TRPM4, SHISA3, RDH8, CABP7, FEZ1, TEX13B, PLA2G4F, CD53, COL23A1, BTG2, CSTA, NPNT, SPMIP9, LRRTM3, DDX60, FGF19, LONRF3, TFAP2C, HSPB7, FUT5, FA2H,
RHCG, GP6, NLRP14, ASIC4, SULT1C2, RNF43, TRIM6-TRIM34, ZNF467, HES3, DIRAS2, NGFR, TLX3, THRB, MAP1LC3B2, CHST8, GHR, SUSD2, IKZF1, SHD, ISLR2, SLC5A4, MYCBPAP, TOX, ANKRD20A1, ICAM1,
GOLGA6B, UBA7, BCL3, SLC45A2, ADGRG3, ARRDC4, APOBEC3H, PLA2G2A, ADGRG2, SPDYC, CCDC60, MT1H, SNCG, EFEMP1, MT1G, B3GNT7, TMEM191C, PTPN22, C1QL2, ACRBP, BMP7, ZBBX, GPC5, SLC16A14, PTH2,
MLC1, SMC1B, TMEM191B, CRIP1, DUSP15, SYNGR4, PCDH8, RFPL2, GSTT2B, CDKN1A, STPG3, CRYAA, LRRC70, TNFRSF14, SORCS3, GOLGA6C, MROH5, SPATA18, IGSF11, AHSP, SLC30A2, SPP1, SERINC4, RHCE, COL20A1,
RNF112, SNTG1, TMC4, ARSG, MXRA5, PTPN3, KRTAP10-12, SCNN1G, NEFL, SLC5A2, SNAP91, CD1D, CELF6, HDGFL1, SDSL, C1QL3, MFAP4, SLC32A1, SGCA, CEBPA, LGI4, TPPP, SMARCA2, HES7, TXNIP,
DLL4, CEMP1, MPP1, EML2, GABRB2, MTNR1B, ADGRD1, DCST2, CDX4, TFCP2L1, FCN3, ADRA1D, PRSS57, MMP28, GPR37L1, HSPA4L, CRYL1, CPNE5, INPP5D, CLEC2A, PRPH, DHRS2, FDXR, ATOH1, CALCA,
ADRA2A, PYDC1, INMT, NMU, LRRC25, CFC1, CHRNA3, SAMHD1, P2RX6, ANGPTL8, INHBB, FIBCD1, RSPH14, RHOXF1, MUC1, ATP6V1B1, ADGRG1, HCST, PRAP1, RAB6C, TFEB, PHYH, SLC16A6, KCNK7, HS3ST1,
CD3D, GPR4, CPLX3, SMYD1, DRD3, TRIM22, TLR9, SLC38A8, CFC1B, CSAG1, LOXHD1, GDF15, DSC1, HCK, FOXS1, MAGEA2, PRR15L, RXFP3, SLC67A1, MAGEA4, MT1X, MRAP2, CTCFL, PNCK, LPAR5,
SYN3, NLRP6, LDB2, GABRG1, RDM1, STK32A, GRIK2

Down-regulated or lower (231):
AADACL3, ACKR1, ACOT12, ACTA1, ACTC1, ADAM12, ADAMTS17, ADAMTS5, ADM, ADRA1B, AFP, AJAP1, ALPK2, ANGPT1, ANKRD1, ANO4, ANXA1, AOC1, ARPP21, ASXL1, ATP2B3, AVPR1A, BARX1, BHMT, BRINP2,
BTBD17, C1QTNF1, CACNA1I, CACNG4, CALCR, CAPN13, CASR, CAV1, CCDC141, CCL26, CDH20, CDH5, CDKN2B, CEACAM21, CES1, CHRNA10, CHRNA9, CHST7, CLIP4, CNTF, CNTN5, COL11A1, COL17A1, COL3A1, CSDC2,
CST1, CST2, CTAGE8, CXCL6, CXCL8, CYP26A1, CYP4F22, DGKK, DIO2, DKK2, DKK3, DMRT1, DOK3, DPYSL5, EDN3, EHF, EOMES, EPHA3, ERICH5, EVPL, F13A1, FAM43A, FAM89A, FEZF1, FGF1,
FGF10, FILIP1L, FOXA1, FOXA2, FOXQ1, FRZB, GATA6, GCNT4, GDF10, GDPD5, GJA4, GJA5, GJB3, GJD2, GLIPR1, GLIPR1L1, GLRB, GOLGA8T, GPER1, GPR25, GREM1, GRM3, GRPR, HAS2, HBA1,
HECW1, HHEX, HKDC1, HMCN1, HPGD, HR, HTR1A, IL12RB2, IL2RB, IL6, INHBA, IRF4, ITGA1, KLHDC8A, KRT5, LDLRAD4, LEF1, LEFTY1, LEFTY2, LHX2, LHX4, LHX5, LIX1, LRRC3, LRRC38,
LRRN3, MAGEB17, MAP2, MBNL2, MFAP5, MMP10, MPPED1, MYL7, MYO16, MYOCD, NIPAL4, NNMT, NPPB, NR0B1, NR2F2, NRN1, NWD2, NXF2B, NXPH2, OLFM3, OLIG3, OR52A1, OSR2, OVCH2, OXTR,
PAX7, PCDH10, PDE4B, PDK4, PDZRN4, PIK3AP1, PKP1, PLEK2, PON1, POU4F1, POU4F2, PTGER2, QRFPR, RASL12, RASSF9, RBP4, RBPJL, RGL1, RGS5, RLBP1, RNF182, ROBO4, S1PR5, SERPINB3, SERPINB4,
SERPINB7, SERPINE1, SFXN3, SHISA2, SIGLEC6, SIRPB2, SIX3, SLA, SLC10A4, SLC1A1, SLC1A3, SLC8A3, SLFN12, SMOC1, SMPX, SOST, SP5, SP9, SPATA13, SPATA31A1, SPATA31A6, SPDYE2, SPTB, STAC, STON1-GTF2A1L,
STUM, SYTL5, TAGLN, TAGLN3, TEK, TEX15, THBD, TIFA, TLR6, TM4SF1, TM4SF18, TMEFF2, TNC, TNFRSF11B, TNIK, TNNT2, TRPM2, TSSK1B, TTLL7, TUBB1, UCN2, UCP3, VIL1, VIT, VSTM1,
VTCN1, WFIKKN2, WIF1, ZACN, ZFP57, ZNF488

Study: GSE136134
